Set: LJP006 BT20 3H-NVP-TAE684-10
Species: Homo sapiens
Database: Enrichr library LINCS L1000 Chem Pert
Set type: genes differentially expressed after treatment with a drug or compound
Resource: https://clue.io/

Up-regulated or higher (39):
- ADIRF (adipogenesis regulatory factor)
- ALOX5AP (arachidonate 5-lipoxygenase activating protein)
- AP3S1 (adaptor related protein complex 3 subunit sigma 1)
- CAPN2 (calpain 2)
- CFTR (CF transmembrane conductance regulator)
- CKB (creatine kinase B)
- COMP (cartilage oligomeric matrix protein)
- CSF2RB (colony stimulating factor 2 receptor subunit beta)
- DDIT4 (DNA damage inducible transcript 4)
- DMBT1 (deleted in malignant brain tumors 1)
- GAS1 (growth arrest specific 1)
- HSP90B1 (heat shock protein 90 beta family member 1)
- HSPA5 (heat shock protein family A (Hsp70) member 5)
- ID2 (inhibitor of DNA binding 2)
- IFI27 (interferon alpha inducible protein 27)
- IGKC (immunoglobulin kappa constant)
- IL17RB (interleukin 17 receptor B)
- ISLR (immunoglobulin superfamily containing leucine rich repeat)
- KCTD12 (potassium channel tetramerization domain containing 12)
- LGALS1 (galectin 1)
- LGALS3 (galectin 3)
- LGALS4 (galectin 4)
- LY75 (lymphocyte antigen 75)
- MAMLD1 (mastermind like domain containing 1)
- MGP (matrix Gla protein)
- MXRA7 (matrix remodeling associated 7)
- NFIB (nuclear factor I B)
- NFIL3 (nuclear factor, interleukin 3 regulated)
- NFKBIA (NFKB inhibitor alpha)
- OLFM4 (olfactomedin 4)
- PLAAT3 (phospholipase A and acyltransferase 3)
- PRSS12 (serine protease 12)
- RAB11FIP1 (RAB11 family interacting protein 1)
- RARRES1 (retinoic acid receptor responder 1)
- SEL1L3 (SEL1L family member 3)
- SLC12A2 (solute carrier family 12 member 2)
- TSC22D3 (TSC22 domain family member 3)
- TSKU (tsukushi, small leucine rich proteoglycan)
- YTHDF1 (YTH N6-methyladenosine RNA binding protein F1)

Down-regulated or lower (20):
UCHL1, FOSL1, GADD45B, IKBKE, PSRC1, TFPI, GADD45A, FABP4, FOSB, SCG5, CD200, GSTT1, SPARC, SGK1, CCN1, MAL, NID2, CSRP2, GRB7, TIMP3
